Set: MDK
Organism: Homo sapiens
Source: Harmonizome dataset CM4AI KOLF21J CRISPRi Gene Perturbation Atlas
Set type: gene perturbation
Association: gene-gene perturbation associations by differential expression of gene A following perturbation of gene B
Measurement: gene expression by RNA-seq
midkine (neurite growth-promoting factor 2). This gene encodes a member of a small family of secreted growth factors that binds heparin and responds to retinoic acid. The encoded protein promotes cell growth, migration, and angiogenesis, in particular during tumorigenesis. This gene has been targeted as a therapeutic for a variety of different disorders. Alternatively spliced transcript variants encoding multiple isoforms have been observed. [provided by RefSeq, Jul 2012] (NCBI Entrez Gene Database, 4192)

Increased expression (266):
ANKRD42-DT, GUCY2D, GOLGA6L7, LEF1, BSX, CST1, KCNJ4, PCDHB6, BAHCC1, CMKLR1, ACKR1, ZNF750, ARHGAP15, F5, TRPM1, EPHA10, FAM177B, COX8C, ITIH4, PLVAP, KLHL6, TPPP2, HEPHL1, HTR5A, RGL4,
MED7, PON1, SCARA5, BSND, ENTHD1, SIX2, OR5B12, ZACN, SIRPB2, AZGP1, MYBPHL, NOTO, SLC6A2, ANKRD22, FAM90A1, DMRTC1B, OR5V1, MISP, BRICD5, TBATA, TMCO5A, LGALS4, GSTT2, CHRNB3, LOC105378220,
KCNU1, TTLL8, MS4A15, RPL3L, TCL1B, B3GNT8, CEP295NL, SCNN1G, PBOV1, FBLN5, BIRC3, NCKAP1L, ABCG4, NOTUM, KIAA1755, TBX21, LOC124903233, CBLIF, LOC112694756, CCDC9B, VSIR, SLC7A13, MT3, ZNF728, CIMIP2B,
AANAT, RD3, MINAR2, KASH5, CIROP, ZNF593OS, H3C13, CCDC200, CFAP299, MEIOSIN, H2BW2, CCDC196, SPEM2, DIPK1C, SLC49A3, CEACAM8, APOBEC3H, MYZAP, GZMM, SCRT1, CACNA1S, C10orf67, CCDC17, TUBA3D, GGT6,
PCDHA1, TMEM229A, LIPF, SLC12A3, GSC, TSPO2, GPR37L1, MS4A3, ACE2, ASIC3, PNPLA1, LRRC73, OR10AG1, OOSP1, VCX3B, RGS21, IZUMO4, TPSB2, CLEC9A, APOD, OXGR1, IL17REL, CCDC154, TG, CNTF,
RBMXL2, AURKA, SCNN1D, ROS1, EFCC1, MC5R, LYPD5, BATF2, ECM1, SLC38A8, PRSS37, RGS11, KLK6, PCDH12, CHI3L2, LMOD3, TBXA2R, FAM222A, TRIM50, PAGE4, C2orf66, CXCR5, SPATA31A1, EDN2, TRADD,
TTC16, RAD51AP2, DQX1, CATIP, PPP1R14D, AQP7, EPO, ITGAL, ETV3L, PASD1, CNR2, ASCL2, MROH2A, TM4SF19, PKHD1L1, CLNK, NPC1L1, C22orf31, MZB1, CCDC177, ALDH8A1, DHRS9, DSPP, FCER1G, GJC2,
TMEM52B, TNMD, DNAH8, ADAM29, CD80, SPATA16, FGF7, GPR150, FAIM2, GCM1, TYR, ANKRD7, ZBED6, KCNA5, ADRA1B, AGBL4, ZPLD1, SDSL, PARP15, MNT, CPLX2, STK16, ABRAXAS1, RAB15, OTULINL,
FAM13C, PCDHGC3, LAT, CPEB4, EML6, SELENOO, PI4KB, B3GNT3, PSTPIP1, SAMD4B, PPP1R9B, ZNF22, CAD, UBE3B, TM2D1, HLA-DPB1, UBE2D4, TMEM272, RNF187, NWD2, EMP1, PIK3CD, FAN1, TOR3A, WDR93,
FCGR2A, NTS, NFRKB, DDX43, CA5B, SORBS2, APLP2, SMPD4, NDUFS8, ARID2, CCDC85B, GPR176, LGALS9, TAFAZZIN, NFKBIZ, ATP6AP1, TES, IPO4, MRTFA, PTDSS1, ZNF765, ACSM3, ASPNAT, TRAPPC2L, CDC42EP3,
MORC2, DLGAP2, TIMP4, ATE1, FGFR2, TRMT10A, EXOSC1, TMEM42, ITGAE, PHF6, ZNF717, SH3D19, ADAMTS14, IL12RB2, ZNF266, ZC3H12A

Decreased expression (108):
CCDC6, GNMT, TOMM40L, MPZ, NCALD, ZNF507, CFAP157, TUBA8, TBX20, ALPK3, LYST, DNAH1, ASB12, RSPO3, C19orf67, GH2, UBA7, BIN2, CPB2, PPP1R3G, CDHR4, KLHDC8A, N4BP2L2, CITED4, CLINT1,
AMH, EPHA3, ARHGAP40, TACR2, C1orf105, CTXN2, AJM1, PCBP3, CAGE1, GHRHR, HPR, PYDC1, PCDHGB3, NRG2, ENOX1, FHIP2B, C16orf86, BRWD3, INTS8, ZNF614, PRELID3A, TAX1BP1, SERBP1, BRD3, DCP1B,
ZNF69, ZFYVE19, SOBP, DISP1, MDK, CD276, KIF6, ADAM10, HAP1, FES, C17orf100, GDE1, TUBGCP6, NOC3L, PROSER2, GLIS1, TEDC1, EEF1AKMT1, PSTK, LPAR3, ARSA, PRXL2A, MIDN, PTP4A2, PMS2,
GADD45A, OTUD7A, AP1G1, NIPAL1, MOB2, TMEM151B, CRISPLD1, ATP2C2, ZNF565, CDH2, TIMM50, SPDYE17, SERPINF2, LHCGR, PRCD, MOGS, FHL1, SUMO4, WDHD1, TMEM265, FAM20C, RASA2, RYR2, ALAD, DIP2A,
MBD2, SRSF3, NECAB3, MED1, CPSF2, ADAMTS17, DCTN3, FRMD5
